Organism: Mus musculus
Source: Enrichr library HDSigDB Mouse 2021
Set type: gene signatures collected for Huntington's disease research
Resource: https://www.hdinhd.org/

Genes (94):
- Ackr3 (atypical chemokine receptor 3)
- Acsbg1 (acyl-CoA synthetase bubblegum family member 1)
- Adgra3 (adhesion G protein-coupled receptor A3)
- Aldh1l1 (aldehyde dehydrogenase 1 family, member L1)
- Aldh6a1 (aldehyde dehydrogenase family 6, subfamily A1)
- Apoe (apolipoprotein E)
- Aqp1 (aquaporin 1)
- Aqp4 (aquaporin 4)
- Asph (aspartate-beta-hydroxylase)
- Bag3 (BCL2-associated athanogene 3)
- Bbox1 (gamma-butyrobetaine hydroxylase 1)
- Bcl2 (B cell leukemia/lymphoma 2)
- Bdh2 (3-hydroxybutyrate dehydrogenase, type 2)
- Btg1 (BTG anti-proliferation factor 1)
- C4b (complement C4B)
- Ddit4 (DNA-damage-inducible transcript 4)
- Dtna (dystrobrevin alpha)
- Ednrb (endothelin receptor type B)
- Efemp1 (epidermal growth factor-containing fibulin-like extracellular matrix protein 1)
- Egfr (epidermal growth factor receptor)
- Emx2 (empty spiracles homeobox 2)
- Erbin (Erbb2 interacting protein)
- Etnppl (ethanolamine phosphate phospholyase)
- Ezr (ezrin)
- F3 (coagulation factor III, tissue factor)
- Fam107a (family with sequence similarity 107, member A)
- Fermt2 (fermitin family member 2)
- Fgf2 (fibroblast growth factor 2)
- Flcn (folliculin)
- Gem (GTP binding protein overexpressed in skeletal muscle)
- Gfap (glial fibrillary acidic protein)
- Gja1 (gap junction protein, alpha 1)
- Gmnn (geminin)
- Gpc5 (glypican 5)
- Heph (hephaestin)
- Hspb1 (heat shock protein family B (small) member 1)
- Id4 (inhibitor of DNA binding 4)
- Ifitm1 (interferon induced transmembrane protein 1)
- Ifitm2 (interferon induced transmembrane protein 2)
- Il17rb (interleukin 17 receptor B)
- Itgb3bp (integrin beta 3 binding protein (beta3-endonexin))
- Itpkb (inositol 1,4,5-trisphosphate 3-kinase B)
- Kcnn3 (potassium intermediate/small conductance calcium-activated channel, subfamily N, member 3)
- Lhx2 (LIM homeobox protein 2)
- Lpl (lipoprotein lipase)
- Lrp4 (low density lipoprotein receptor-related protein 4)
- Maff (Maf bZIP transcription factor F)
- Mid1 (midline 1)
- Mlc1 (megalencephalic leukoencephalopathy with subcortical cysts 1 homolog (human))
- Mybpc1 (myosin binding protein C, slow-type)
- N4bp2l2 (NEDD4 binding protein 2-like 2)
- Nfkbia (nuclear factor of kappa light polypeptide gene enhancer in B cells inhibitor, alpha)
- Notch2 (notch 2)
- Nr2e1 (nuclear receptor subfamily 2, group E, member 1)
- Ntrk2 (neurotrophic tyrosine kinase, receptor, type 2)
- Ntsr2 (neurotensin receptor 2)
- Palld (palladin, cytoskeletal associated protein)
- Pax6 (paired box 6)
- Pde4dip (phosphodiesterase 4D interacting protein (myomegalin))
- Pdlim5 (PDZ and LIM domain 5)
- Plod2 (procollagen lysine, 2-oxoglutarate 5-dioxygenase 2)
- Plpp3 (phospholipid phosphatase 3)
- Plscr4 (phospholipid scramblase 4)
- Pltp (phospholipid transfer protein)
- Pnisr (PNN interacting serine/arginine-rich)
- Pon2 (paraoxonase 2)
- Ptch1 (patched 1)
- Rab13 (RAB13, member RAS oncogene family)
- Rab31 (RAB31, member RAS oncogene family)
- Rgs20 (regulator of G-protein signaling 20)
- Rhobtb3 (Rho-related BTB domain containing 3)
- Sdc2 (syndecan 2)
- Sdc4 (syndecan 4)
- Slc14a1 (solute carrier family 14 (urea transporter), member 1)
- Slc15a2 (solute carrier family 15 (H+/peptide transporter), member 2)
- Slc1a3 (solute carrier family 1 (glial high affinity glutamate transporter), member 3)
- Slc4a4 (solute carrier family 4 (anion exchanger), member 4)
- Slc7a11 (solute carrier family 7 (cationic amino acid transporter, y+ system), member 11)
- Slco1c1 (solute carrier organic anion transporter family, member 1c1)
- Slco4a1 (solute carrier organic anion transporter family, member 4a1)
- Sox9 (SRY (sex determining region Y)-box 9)
- Spon1 (spondin 1, (f-spondin) extracellular matrix protein)
- Stag2 (STAG2 cohesin complex component)
- Tax1bp3 (Tax1 (human T cell leukemia virus type I) binding protein 3)
- Tbl1x (transducin beta like 1 X-linked)
- Tmem176b (transmembrane protein 176B)
- Tmem47 (transmembrane protein 47)
- Tob1 (transducer of ErbB-2.1)
- Tob2 (transducer of ERBB2, 2)
- Tpd52l1 (tumor protein D52-like 1)
- Tril (TLR4 interactor with leucine-rich repeats)
- Wls (wntless WNT ligand secretion mediator)
- Wwtr1 (WW domain containing transcription regulator 1)
- Zfp36l1 (zinc finger protein 36, C3H type-like 1)

Gene set: Genes Up-Regulated In HD Markers In Human Motor Cortex (HG-U133B) E-AFMX-6
Study: E-AFMX-6
